Efficiency various rat targeting mediated, PMC4286675 (Table1)
Homo sapiens, Enrichr library Table Mining of CRISPR Studies

Study: PMC4286675
Set type: hits from tables of published CRISPR screens

Genes (13):
- TET3 (tet methylcytosine dioxygenase 3)
- TYR (tyrosinase)
- TET1 (tet methylcytosine dioxygenase 1)
- UHRF2 (ubiquitin like with PHD and ring finger domains 2)
- RHEB (Ras homolog, mTORC1 binding)
- PRKDC (protein kinase, DNA-activated, catalytic subunit)
- TET2 (tet methylcytosine dioxygenase 2)
- MECP2 (methyl-CpG binding protein 2)
- HPRT1 (hypoxanthine phosphoribosyltransferase 1)
- SOX2 (SRY-box transcription factor 2)
- FOXN1 (forkhead box N1)
- PRM1 (protamine 1)
- CETN1 (centrin 1)
